# Bicifadine

Organism: Homo sapiens
Source: Enrichr library Proteomics Drug Atlas 2023
Set type: proteins whose abundance changes after treatment with a compound
Resource: https://www.nature.com/articles/s41587-022-01539-0

Up-regulated or higher (144):
CEP152, SUPT7L, DEPDC1B, MYH3, ANKRD10, ALPK3, SLC25A39, COA5, PNPO, CERK, FUS, PLD6, PPP2R3A, ANKRD39, ABCA3, LRFN1, S100A2, HAL, CDC20, RIPK4, RECQL4, HGH1, GMCL2, PABPC1, PKNOX1,
TMEM128, CCNF, HYLS1, JUN, FZD1, RGN, ZNF580, DR1, TTLL4, SLC41A3, KIF20A, LPIN2, JPH1, MYLK, MYL3, PIP, TGFB1I1, DEDD, CST6, RBBP8, SNAPC4, PRDM4, MIER3, CCNB1, CNTLN,
KIAA0586, ENO1, PSRC1, GPRC5B, FAM89A, GJB3, SCARA3, TRAIP, ZKSCAN2, AZGP1, CYP1A1, AHI1, HOXB7, ALG3, INCENP, TTC17, MCFD2, CRTC1, ZNF407, CDC42SE2, VMA21, TEDC2, RPGRIP1L, MYH7, TTC7A,
AMD1, RGPD8, COQ4, TRIM44, MAZ, SON, NFKBIA, BRD7, SYNGAP1, ALG12, SIRAL1, MAGEF1, SLC41A2, ENDOV, GEMIN6, DNAH12, MAP3K1, MRFAP1, CEP63, MYBL1, MCOLN1, RNF8, BMP4, YAF2, WNT10B,
M1AP, RNF6, TYMS, SH2D5, FAM20C, ZNF791, DNAJC6, ZNF195, SET, SLC25A28, FBRSL1, ARMCX5, KDM3A, PARPBP, ZNF224, SYN2, MAP3K20, ATXN7L1, MAML1, CEP295, GTF3A, LRFN3, NMU, ACTN2, METTL22,
TSC22D2, VDR, TIGD5, SARAF, IFT22, AZI2, MTRR, SPRTN, DOLPP1, FZD3, HSD11B2, FAM241B, ZNF160, DDTL, VIM, ODC1, PIGX, IVNS1ABP, GMDS

Down-regulated or lower (145):
AAMDC ABHD13 ABHD2 ABHD3 ABTB1 ACE ACTA1 ACTN3 ADARB1 ADCK1 ANK2 APOE ASAP3 ATP23 ATP9B BAIAP2 BDP1 BORCS7 BTN2A1 C1QTNF3 CAPZB CARD8 CAVIN3 CCDC158 CCN2
CDK2AP1 CDKN1B CHPF2 CLK4 COL6A3 CORO2B CPN1 CYBA CYP4F11 DDX46 DEDD2 DEPTOR DHRS3 DMD DNLZ DOLK ELF4 ETV6 EXT1 F10 F2 F5 FAM133A FAM219A FBXO17
FGB FKBP14 FN1 GALK2 GDF15 GEMIN2 H1-0 H1-2 HBA1 HIVEP1 HOMEZ HSH2D HYKK IGSF8 IL6ST IRF9 ITM2C LARP6 LENG9 LEPROTL1 MACC1 MAPKBP1 MCRIP1 MFGE8 MLXIPL
MYADM NCKAP1L NCKAP5L NDUFA11 NEB NEBL NECAB3 NEO1 NLRP1 NR4A2 NTN1 OGFOD2 PCDH1 PCSK5 PCSK6 PDP2 PGPEP1 PHLDB3 PLEKHA6 PPP1R2B PRG4 PTBP1 PTGES PTPN21 PYGM
QTGAL RAB40C RABAC1 RBM20 RCN1 RPE SEC11C SEC61B SERPING1 SH3TC2 SHFL SLC38A9 SLC67A1 SNAP91 SNRPC SNRPF STK16 TANGO2 TCP11L1 TECR TIMP3 TMEM106B TMEM135 TMEM41B TMPPE
TMUB1 TOB1 TPM1 TPM4 TPPP TRAF3IP2 TSPAN15 TSPAN3 TSPAN4 TTC9C UBAC2 UBL3 USP48 VAMP3 VCPKMT VTN ZBTB12 ZC3HAV1 ZNF594 ZNF672
